# MCF7 S3I-201 10UM 24H

Organism: Homo sapiens
Source: Enrichr library Sciplex Drug Perturbation Signatures 2025
Set type: genes differentially expressed after treatment with a drug or compound
Resource: https://jaspar.elixir.no/

Up-regulated or higher (499):
GREB1, LY6E, AVL9, VPS45, ADIPOR2, SH3D19, G3BP1, DNM2, DARS1, DNAJC1, HMGB1, GLCCI1, SNX29, PLEKHA5, HEATR1, FTH1, STXBP5, RAPGEF5, GOLGA8B, EIF4B, DHCR24, EIF4G1, IER3, PREX1, SMARCD2,
ATRX, TPD52L1, SEPTIN9, ATXN10, SFXN1, NECAB1, ANKMY1, SRGAP1, RNASE1, CDC42, SBNO1, UBE2R2, TMEM131, LDLRAD4, RANBP17, MYL12B, NUP210L, PRKCA, ORAI1, SPPL2A, EPB41L1, THSD4, PHF3, POMT2, DEK,
ITSN2, NFIB, AP1B1, JARID2, RPS20, ACTN4, CLOCK, E2F3, SEPTIN7, PUM3, SPDEF, CDC42BPA, UBE2Z, SLC25A13, ZFP36L1, ANP32A, CNPY2, TMEM238, LMF1, ASH1L, CACUL1, R3HCC1L, VSIG10, MED13L, RCAN2,
BOD1L1, HMGN1, RPRD2, DENND4A, ARSD, ACTG1, ATP5F1E, ZNF24, DDX27, KAZN, AGAP1, EXOC5, UQCRC2, CPT1A, HERC1, TRAPPC9, CEACAM6, XRCC5, HS6ST3, SMC4, PSMD6, MAN1B1, SLC9A8, PPP4R3B, DYRK1A,
MLXIP, BPTF, WDR33, SMC3, CARM1, TANC2, RPL29, CCDC171, THRAP3, NFATC3, CDC42SE1, SLC44A2, SLX4IP, CTSD, MUC5B, CPSF2, TLK2, HERC2, CYB561, PURA, ANKRD28, SYNE2, SAMD1, CEP192, MDK,
CDC42SE2, LNPEP, GFRA1, FOXO3, DEF8, RERE, PTPN11, SZRD1, CMBL, ACIN1, ANK3, ATP13A3, CCSER1, BRD4, CBFA2T3, PSMD7, HMCN1, SMARCA4, MSH3, GPBP1, CHST15, L2HGDH, SKAP2, ZFPL1, CLDN7,
MARK2, ZFR, CUL3, NEDD4, ESR1, MAP7, CCSER2, KRCC1, CDK13, GPATCH2, XIAP, RPL6, PTPN1, NOL11, MCCC1, TMEM64, DDX17, TRIO, SLC12A2, HSP90AB1, IFI6, SLC37A1, ITM2B, SH3BGRL3, DDI2,
TGOLN2, PAQR4, NCOR1, ZNF217, DSTYK, EPHA4, REV1, ZCCHC10, ARTN, MED4, POLK, ATG7, SPTAN1, HLA-E, EXOC6, MAPK6, ELOVL6, BCL2, MIPOL1, JMJD1C, GSTK1, GPS2, LUC7L3, SRSF4, CREBBP,
CFAP97D1, PCNX1, HSF1, PKM, CCND1, NSD1, MARK3, CDC14A, STRBP, EEIG1, CCDC142, SET, RPL35A, IBTK, TRIM24, ANKRD12, NAV1, CYRIB, WWC1, GSE1, TM9SF2, RPL13A, MYO5C, PTPN3, PANK3,
MAX, ITPK1, PHTF2, RPS12, ATP11C, RPS2, CCDC170, PPP4R3A, PRRC2C, HECTD1, ATP5MK, KCTD3, EFCAB14, LMNB1, BRIP1, RTN4, GCLC, WDR26, PDS5A, GAPDH, USP32, PDE8A, MGAT5, ATP9A, CERT1,
PHLPP1, MBTPS1, KIAA1328, RTKN2, MAPK8, HNRNPA2B1, SEC62, ZFP36L2, SURF6, NUP210, DOCK6, LIMS1, PABPC1, NSD2, QTMAN, EIF4G2, PIK3R1, MIDN, B2M, BCAS1, MB21D2, ZKSCAN1, KCMF1, BIRC6, PWWP2A,
CD2AP, ATP2C1, CTNND2, SUPT6H, RDX, PPARGC1A, ZNF106, BCL7A, CNOT10, TRIM33, ARSG, REST, ZSWIM5, ABHD2, PPP6R3, PTBP3, MCM7, PRDX5, SLC5A6, GDNF, SKIL, SYDE2, MBD5, ZNF518A, SPOP,
SMAD3, HNRNPA1, FBXW11, EIF2AK2, CSE1L, TIAM2, SCAF4, NUCKS1, ZMYM2, MED13, DNAJC21, ITGB5, DCBLD2, NHSL1, WIPF1, MSI2, DDHD1, RPL19, LAPTM4B, INO80D, EPB41, EMP2, DDX6, MAP2K1, BAZ1A,
VPS53, MYO9A, KATNIP, FCHSD2, NARS2, CNNM2, DMXL2, SH3BP5, EEF2, SENP2, DAND5, ELP2, RHPN2, SERPINA3, SETDB1, NAA25, PACS1, KDELR1, PTGES2, SIPA1L2, TXNDC11, CCDC57, HDGF, GNAI2, PSMA4,
SFPQ, ITPRID2, ERBB4, TASP1, H2AZ2, ARIH1, NT5C2, PSMD12, MRPL13, GNGT1, NFE2L2, PPP2R2D, NUP205, CSDE1, DNPH1, MRTFB, KIDINS220, BOLA1, APOLD1, SMYD3, YEATS2, KCNK1, HSPA4, EYA2, DCTPP1,
MCC, CYB5B, PTGES3, SPTSSB, PARP14, ENAH, LRP1B, MALRD1, ERBB3, YBX1, MPP7, MED12L, RPL12, FNDC3B, SLC7A2, RAP1GDS1, CAPN8, CHD8, BASP1, GNAS, PEAK1, MAL2, RNPS1, MAP3K3, DIS3L2,
ZMYND8, SGCG, UBXN2A, NUP133, CALM1, ARIH2, NONO, RAB11FIP3, RBBP6, FANCC, HIP1, RAD23A, ACVR1B, HM13, MBNL1, PPP3CA, LCORL, ZFAND3, NUMA1, GPD2, SRMS, GRINA, TXNIP, YME1L1, MDM2,
AP2B1, SERINC5, FAF2, KRT80, COG5, DENND4C, RALGAPA2, LMBRD1, GSK3B, SPIRE1, MRPS5, TMEM41B, HS6ST1, ATXN7, ZC3H4, TFF1, CEP290, HDLBP, PDIA3, IGFBP5, SLC7A1, FIGN, UBE4B, FUT8, HNRNPL,
NAA15, NR3C1, CSTPP1, NDUFS8, ELOF1, POLR1B, TOB1, ERC2, ARPC2, TMEM150C, DIP2B, DAG1, HNRNPUL1, TGFB2, MAN2A1, SUSD6, UBR5, TCERG1, NEK1, RAB8A, RABL6, DIAPH1, DSCAM, ATP5MC2, SERF2,
U2SURP, IFI27, AKT1, TRIM37, SLC39A9, TPR, SYNGAP1, FBXL17, DNAJC15, PTBP2, DCAF7, ARID1A, FUS, MTG2, PTPN18, KDM4A, PRPF6, NDUFA1, XBP1, NCOA1, TOP6BL, LAD1, CLTB, ROBO1

Down-regulated or lower (498):
PTK2, PALLD, RRP12, CDK6, RPN2, PDSS1, ABR, VMP1, RPS7, ENSA, OSBPL10, PARD3B, NDUFS6, RPS3A, KMT2E, TMBIM6, PIP4K2A, NCKAP5, NMD3, EEIG2, GTF3C4, MACF1, ASXL1, TPM1, GPHN,
NOVA1, YY1AP1, TMCC1, REL, PUS7, AFF4, FBXO11, FGF13, FLOT1, YJU2B, SRPK2, NEBL, SLC39A6, ADCY1, LRCH3, SULF2, FGF12, GAN, TENM3, RAD51B, EPB41L2, KDM2B, TMEM120B, ESYT2, KRT8,
UNK, DIDO1, AREG, ARHGAP10, KBTBD2, ALDH7A1, CELSR1, RALY, DAPK3, MAML3, LGALS12, DNMBP, CDC27, FZR1, ITGB4, PSMD5, SLC6A6, AP1M2, TBC1D16, EPS15, LMNA, LOXL2, PLEKHA7, LDLR, BCL2L1,
NECTIN2, TERF2IP, OSBPL9, HSCB, BMP7, S100A11, RPL10A, STRN, LRBA, ASPM, CD59, NCAPG2, SLC25A1, SLMAP, ABHD12, NIBAN2, KDM2A, SLC38A12, MCL1, CBX1, SAPCD2, STX6, AGR2, HSDL2, SMG6,
FOXRED2, CFDP1, TRAFD1, DOCK4, THADA, ANKS1B, RALGDS, VPS13B, RARA, PITPNB, CLINT1, PPIB, GPR107, STX8, SNX8, MYH9, TIAM1, GALNTL6, KNL1, RPS17, PTP4A2, NT5DC3, GRN, YAP1, ACACA,
CDH15, RPS19, TULP4, DIPK2A, MCTS1, TUG1, BCAS2, KDM5B, TOP2B, PARN, PLIN3, ATXN7L1, PRMT2, PTPRG, VAMP8, EMC3, PBX3, PPM1E, ESPN, RPL18, HACD2, ATRAID, RPS6, MAVS, KCNK5,
CLIC4, RSBN1L, RABEPK, ZBTB4, RAI1, KLHL5, RNF149, HOMER2, SSH2, CSNK1A1, KCNMA1, RABGAP1, ST6GALNAC2, SELENOI, ANO10, MAP3K5, ZZEF1, SERBP1, PRKDC, TXNDC16, BCAS3, TBL1XR1, PDXK, PTEN, EEF1B2,
PXDN, SINHCAF, HIPK2, SUPT16H, UBE2D3, RSBN1, FOXP1, DTNB, ANXA2, FAM174B, NRCAM, LITAF, RPL21, CRY1, SGMS1, QPCTL, PAWR, DCAF10, NELFCD, SCD5, BCAS4, KIAA0753, PJA2, RSF1, KMT5B,
PGR, FRS2, MKI67, LUZP1, TTC17, CNKSR3, TAF3, GLG1, FTO, VCL, ITGA3, SLTM, UBTF, HSP90B1, NR6A1, ZFHX3, ARFGEF1, CADM1, DHCR7, RPN1, HECTD4, PRKAG2, SLC22A23, EIF3B, PCLO,
MBTD1, ELAPOR1, NALF1, LYPD6, MTA3, CLTC, CD63, DHDDS, PER2, RPL37, ANKIB1, AHCTF1, MGAT4A, SLC35E2B, BICDL1, PHGDH, CLASP1, FTSJ3, ZNF791, JAK2, SPC25, SPIDR, RAB22A, YWHAZ, SBF2,
ARRB1, HERC4, SACK1B, SFTPA2, RANGAP1, GDI2, CCNB1, ZHX3, EVL, STK39, NDUFS1, MECP2, PACSIN2, UTRN, NEDD8, CHD6, NCOA2, NFX1, ETV6, STAT1, CACNA1D, PGP, JPT1, WDR45, ACAP2,
RABEP1, MYO1E, DDOST, NCAM2, RAB10, NPNT, GPRC5A, MAP3K1, ANKRD17, NFAT5, CEP350, TAF2, ERLIN1, BARD1, AURKA, ZRANB3, DYNC1I2, ATIC, SKIC3, GALNT6, CKAP2, HOOK2, NTN1, RMND1, HIF1A,
ELF2, NCOA3, PRAG1, SLC35E3, IRS1, DSPP, TOGARAM1, KDM4C, CALCR, CHEK2, SPECC1, KRT19, CDT1, DHTKD1, DAAM1, XRCC6, INIP, CAPZB, NRG3, SMURF1, WWOX, RASSF3, TRIM44, GAPVD1, LGALS3,
MRPS11, UBB, PBRM1, SYTL2, ZFYVE9, PRICKLE2, PLCB1, UBE2D2, PHF14, KRT18, TMPRSS4, XPO1, KDM3B, PRRC2B, EGFL7, IPO4, RPS5, DHX15, ZC3H18, RBCK1, TSPAN14, VDAC1, LRMDA, SDCCAG8, PSMA7,
RPS29, ITPR2, STARD13, TYK2, CCND3, RBM6, UGDH, TUBD1, MRPS18B, HELZ, HADHA, RHEB, RANBP10, DYNC1H1, LLGL2, RUSC2, EZR, UBN2, RPL28, ILRUN, NUP98, UIMC1, DHX32, LYPD6B, FOXK1,
SLC24A3, MTCL2, NRDC, KIF4A, PTPN4, BCKDHB, CORO1B, SHROOM2, APPBP2, RASAL2, TBX2, CHD7, GAS2L3, TMEM178B, IL17RA, PIEZO1, ETFA, DDX46, RPS21, SNRPB, RPLP1, CNOT2, DOP1B, NDUFAF6, GREB1L,
MYL6, KIAA1671, RNF213, FHIP1A, MROH1, USF3, CAMK2D, RHOA, PLEKHA6, KPNB1, GRID1, UBN1, IPO11, TFDP2, IQANK1, RIPOR3, TCF20, RCC2, DCAF1, FAM13B, H3-3B, PRLR, PIK3R3, CAMSAP2, TPM3,
SLC1A5, ABAT, GNA14, TPM4, CYFIP1, CLTA, KMT2A, DCDC2, GPBP1L1, RPS11, CERS2, STK24, VDAC2, RPS3, CYBA, PDE7A, WASF2, TMEM164, MEF2A, TIAL1, PATJ, RAB7A, NSMCE2, JUP, SPOPL,
AKAP8L, TFRC, VTI1A, NAALADL2, CA12, B4GALT1, DTNA, SETD5, ZCCHC7, LARGE1, KDM7A, SCUBE2, ACSL3, NUCB1, WASHC5, PPP1R13L, RPRD1A, TTC28, PARD6B, RACK1, EXOC6B, TNRC6B, CELSR2, ECD, MGMT,
INPP4B, PPP1R21, GTF2I, CD81, UBP1, FANCD2, PFKL, PPP2R5E, DPM1, ADAMTS19, SRGAP2B, PITPNC1, NXNL2, OPA3, MGRN1, ARID5B, COG8, ESYT1, EEF1A2, SREBF2, RALGPS2, CANX, CHCHD3
